CPC007 A375 6H-BRD-K88198340-10.0
Homo sapiens, Enrichr library LINCS L1000 Chem Pert

Set type: genes differentially expressed after treatment with a drug or compound
Resource: https://clue.io/

Up-regulated or higher (60):
ABR, ADAM20, ADCK2, AKAP8L, ALDH18A1, ALDOB, ANGEL2, AP1M2, ASCC1, ATP6V0B, ATP6V1E1, AURKA, AURKB, BBX, BSPRY, C2CD5, CAPZA2, CBLL1, CCND1, CCND2, CCR9, CDHR1, CDK10, CFH, CLEC4M,
CYP1A2, CYP2W1, CYP51A1, DCUN1D4, DR1, EPOR, EPS15, ERAP1, ERLIN1, ESR1, FMO2, HOMER2, HSPH1, IDS, IDUA, IGHM, ITIH4, LAMB4, LILRB3, LOXL1, MAP2K2, MEIS3P1, NBR1, NOSIP, NREP,
OLFML2B, PHGDH, PIP4K2B, PMM2, PTK2B, RNF34, SMC1A, STXBP1, TMEM258, ZNF586

Down-regulated or lower (36):
- TMEM230 (transmembrane protein 230)
- USP6NL (USP6 N-terminal like)
- LMF2 (lipase maturation factor 2)
- CD63 (CD63 molecule)
- PPP2R5B (protein phosphatase 2 regulatory subunit B'beta)
- FEZ2 (fasciculation and elongation protein zeta 2)
- PPP1CA (protein phosphatase 1 catalytic subunit alpha)
- QTGAL (queuosine-tRNA galactosyltransferase)
- LINC01565 (long independently transcribed non-coding RNA 1565)
- ZNF821 (zinc finger protein 821)
- ENPP1 (ectonucleotide pyrophosphatase/phosphodiesterase 1)
- HLA-DRA (major histocompatibility complex, class II, DR alpha)
- ZNF862 (zinc finger protein 862)
- SFI1 (SFI1 centrin binding protein)
- FAM184A (family with sequence similarity 184 member A)
- APMAP (adipocyte plasma membrane associated protein)
- EYA2 (EYA transcriptional coactivator and phosphatase 2)
- HDAC6 (histone deacetylase 6)
- CDK1 (cyclin dependent kinase 1)
- HTATSF1 (HIV-1 Tat specific factor 1)
- CCL18 (C-C motif chemokine ligand 18)
- COPS7B (COP9 signalosome subunit 7B)
- CTSE (cathepsin E)
- DEFB1 (defensin beta 1)
- OTOF (otoferlin)
- HLA-DMA (major histocompatibility complex, class II, DM alpha)
- GATA1 (GATA binding protein 1)
- ATXN7L1 (ataxin 7 like 1)
- JADE2 (jade family PHD finger 2)
- LRRC15 (leucine rich repeat containing 15)
- PSME2 (proteasome activator subunit 2)
- CDC14B (cell division cycle 14B)
- CRB1 (crumbs cell polarity complex component 1)
- DPF2 (double PHD fingers 2)
- COPS8 (COP9 signalosome subunit 8)
- CDC42 (cell division cycle 42)
